Organism: Homo sapiens
Source: Enrichr library LINCS L1000 Chem Pert
Set type: genes differentially expressed after treatment with a drug or compound
Resource: https://clue.io/

Up-regulated or higher (56):
ACOX1 ANK2 ARSD ATP1B1 CAST COIL COPS7B COPS8 CPOX CRTAP CXCR4 CXCR5 DICER1 DNMT1 DTNA EXOSC4 FOXM1 FSD1 GFUS GMFB GOLT1B H4C6 HAVCR1 HSP90B1 HUS1
IGHMBP2 ITGB1BP1 KCNMA1 KHSRP KIRREL1 KPNB1 KRT19P2 LHX1 MACF1 MAPK1IP1L MARS1 MLEC MPZL1 MTERF4 NPRL3 NR4A1 OAT PCBD1 PHKA1 PTPN21 QPCTL SFRP1 SOS2 SULT1E1 TAPBPL
TBC1D1 TCP11L1 TJAP1 VPS26C YRDC ZNF365

Down-regulated or lower (43):
DNPH1, BABAM2, DPY19L2P2, CEP135, NTRK2, ARHGAP35, BUB1, ESS2, ALDH6A1, ASGR2, CYP17A1, BLOC1S1, ZNF821, AP3S2, ABCC6, CYP1A1, PLXNA1, BCAT1, CDV3, EPOR, ATF4, ARL4C, CD6, CIB2, CEP72,
RETREG2, CCNF, ADGRB1, BLNK, FGFR2, DHRS2, CCR10, REX1BD, ARID1A, GAR1, BAHD1, APOC4, BEND5, GCAT, EN1, UTP25, CCL22, TMEM267

Gene set: CPC005 A549 24H-heliotrine-10.0
